# CRCGN013_HEPG2_24H:L01

Organism: Homo sapiens
Source: Harmonizome dataset Carcinogenome Chemical Perturbation Carcinogenicity Signatures
Set type: small molecule perturbation
Association: gene-small molecule perturbation associations by differential expression of gene following small molecule perturbation
Measurement: gene expression by L1000 assay

p-nitroaniline 39.8 um perturbation at 24 h in HEPG2 (Carcinogenome)

Increased expression (26):
MOK, SMARCD2, LCN2, NSDHL, STK10, NOTCH1, CBR3, NUDT9, RRS1, RPP38, FZD7, CYCS, ALDOC, DYNLT3, SSBP2, SNAP25, CEP57, CEBPD, NENF, SIRT3, TBP, DCUN1D4, SOCS2, PACSIN3, MCM3,
LSM2

Decreased expression (28):
- CCNB2 (cyclin B2)
- ST6GALNAC2 (ST6 N-acetylgalactosaminide alpha-2,6-sialyltransferase 2)
- CNDP2 (carnosine dipeptidase 2)
- TSEN2 (tRNA splicing endonuclease subunit 2)
- IARS2 (isoleucyl-tRNA synthetase 2, mitochondrial)
- LDHD (lactate dehydrogenase D)
- RAI14 (retinoic acid induced 14)
- CDC20 (cell division cycle 20)
- GDPD5 (glycerophosphodiester phosphodiesterase domain containing 5)
- CCNB1 (cyclin B1)
- PPP2R5E (protein phosphatase 2 regulatory subunit B'epsilon)
- ADI1 (acireductone dioxygenase 1)
- EDEM1 (ER degradation enhancing alpha-mannosidase like protein 1)
- OXA1L (OXA1L mitochondrial inner membrane insertase)
- CGRRF1 (cell growth regulator with ring finger domain 1)
- EVL (Enah/Vasp-like)
- ZNF586 (zinc finger protein 586)
- SLC35F2 (solute carrier family 35 member F2)
- MYRIP (myosin VIIA and Rab interacting protein)
- AGL (amylo-alpha-1,6-glucosidase and 4-alpha-glucanotransferase)
- SUPV3L1 (Suv3 like RNA helicase)
- EGF (epidermal growth factor)
- MAP4K4 (mitogen-activated protein kinase kinase kinase kinase 4)
- TCTA (T cell leukemia translocation altered)
- ZDHHC6 (zDHHC palmitoyltransferase 6)
- TLR4 (toll like receptor 4)
- PCNA (proliferating cell nuclear antigen)
- HERPUD1 (homocysteine inducible ER protein with ubiquitin like domain 1)
